Organism: Homo sapiens
Source: Harmonizome dataset LINCS L1000 CMAP Signatures of Differentially Expressed Genes for Small Molecules
Set type: small molecule perturbation
Association: gene-small molecule associations by differential expression of gene following small molecule perturbation
Measurement: gene expression by L1000 assay

Increased expression (68):
HYOU1, AKR1B10, NQO1, ITGA6, CNPY3, GDF15, ASNS, 1060P11.3, S100A8, PDGFRA, MYC, VEGFA, H1-2, GARS1, FST, PCK2, ATF4, PPOX, ARHGEF2, GLDC, SLC7A11, SCGB2A1, PPIB, SCGB2A2, TDP2,
STK26, LYZ, AARS1, XBP1, H2BC12, INHBE, CCN2, DUOX2, SCGB1D2, HSPA1A, TRIB3, MARS1, SHMT2, ATF3, SAT1, SLC38A1, ISG20, KRT14, MMP1, CA2, CLGN, FCGBP, NUPR1, PYCR1, GPX2,
GABRP, ASRGL1, TCEA1, VNN1, PROM1, HMOX1, CCNA1, CARS1, CHIC2, MAN1A1, H2AC6, SLC47A1, ATP2B1, DDIT4, MGP, PSAT1, DDIT3, RCAN1

Decreased expression (36):
ABCC4 AMACR BEX3 CAV1 CAV2 CDA CEACAM5 CEACAM6 DHCR24 ENDOD1 EREG FHOD3 FNBP1 GPC4 GPX3 HOPX IGFBP5 IRS2 KRT4 LRRN3 ME1 PIEZO2 PPL RNF144A S100A10
SERPING1 SFTPB SLC26A2 SPTSSA SVIL TFAP2B TGM2 TIMP3 TP53BP2 UCHL1 ZBTB16

Set: BRD-K61175124_-666_A375_6.0_h_10.0_um
